# Genes Down-Regulated In Human HD Neurons Vs Control Neurons PMID32070434

Organism: Mus musculus
Source: Enrichr library HDSigDB Mouse 2021
Set type: gene signatures collected for Huntington's disease research
Resource: https://www.hdinhd.org/

Genes (1223):
Ctxn1, Elmod3, Pan3, Pdzd11, Bex6, Dlx6, Ppme1, Kcnip3, Pgam1, Setd6, Uqcrc1, Saraf, Parn, Leng8, Sorbs2, Plekhh3, Aspscr1, D2hgdh, Epcam, Zp3, Etfrf1, Mepe, Ifit3, Arpp19, Pdzd8,
Fam110b, Dnajc30, Afap1, Snrnp40, Smim14, Gpc1, Dlx1, Hnrnpa1, Rpl7, Atp6v0e2, Cxadr, Daam1, Ap1s2, Slc7a8, Scimp, Coq6, Tshz2, Tusc3, Moap1, Rpl10a, Rbfox2, B3gnt5, Scpep1, Cyc1, Manbal,
Krr1, Tmem134, Zdhhc4, Cd276, Pmm1, Fads3, Cercam, Rnf215, Ccnd2, Cops7a, Slx1b, Immt, Colgalt2, Map3k20, Rpl30, Pla2g4c, Ccdc106, Ccdc167, Dld, Snhg8, Bola3, Mpv17l, Ccs, Pkib, Slc25a13,
Dctn2, Coa4, Prkaa1, Sdccag8, Scg5, Pigc, Tmem160, Zfand2b, Crim1, Chchd5, Pcnx4, Nrbp2, Ndufb5, Rsrp1, Tmem151a, Ociad1, Psmb6, Samd10, Ubxn11, Acvr2a, Pnck, Slc75a1, Gabarapl1, Tsr2, Slc35a3,
Nudt2, Smim19, Vwc2, Lgi2, Lnpk, Cfap97, Exoc7, Wdr11, Arrdc1, Susd4, Scrn2, Adgrg1, Tmem120b, Lrp8, Dync1li2, Cmss1, Fam76a, Klk7, Nme5, Psme2, Sema5a, Crym, Plgrkt, Gsto1, Vps33b,
Rpl4, Plekhh2, Cep68, Eipr1, Tbcb, Cckbr, Hint2, Paqr6, Lyrm9, Edem1, St6gal2, Gpaa1, Rnf207, Pde3b, Gpatch2l, Fn3k, Frs3, Ttc19, Gtf2h3, Mipep, Adat2, Rab33b, Thoc7, Samm50, Cpne6,
Rasal2, Ndufb7, Atp6v0a2, Polr2j, Nop53, Tmem223, Uqcrc2, Arhgap24, Trmu, Mrpl21, Robo2, Prdx2, Taok3, B2m, Sfxn5, Bpgm, Rpl7l1, Tor1aip2, Arsa, Csf1r, Rpl37rt, Mrpl3, Me3, Fkbp9, Crb1,
Rpl28, Rubcn, Dnajc13, Exog, Cdc42se2, Pgbd1, Tarbp1, Bex3, Ramp2, Pcp4, Rpl11, Adamts6, Tatdn3, Gnptg, Psma1, Timm17a, Atxn10, Rbfa, Slc45a1, Spryd7, Ddx42, Mgat4c, Gpr171, Rps18, Gjd2,
Nptxr, Ankrd10, Slc25a36, Tceal7, Gas5, Ddx17, Gad2, Chchd6, Ica1l, Glmn, Asl, Pdcd2, Sec61a2, Dlg5, Fpgs, Osgep, Fgfr3, Bphl, Ttll3, Ptprg, Nup210, Rgs5, Eif1ax, Fos, Rbm3,
Ttc7b, Arpc1a, Irgq, Psmd4, Ptp4a3, Tubg2, Mfn1, Paqr7, Pggt1b, Tmem128, R3hdm2, Mical2, Cdadc1, Sucla2, Gk5, Rapgef6, Ica1, Pnma3, Nt5c, Senp5, Gnptab, Rhot2, Sf1, Habp4, Rnf126,
Tmem9b, Lbh, Sprtn, Msi1, Hdac6, Ptges3l, Fam174b, Pcsk7, Slc32a1, Cfap36, Trpm4, Mical3, Arpc2, Egr1, Mrgbp, Taldo1, Pdzd7, Vwa5b2, Rplp0, Capzb, Ift54, Trpt1, Gcsh, Arc, Cox4i1,
Ocln, Ift52, Rbmx, Gbp7, Ldha, Pacs2, Snx14, Ola1, Tmx2, Prkag2, Psmb2, Ryr3, Sec24c, Maged2, Rabggtb, Vegfb, Bbs4, Oard1, Nos1, Aig1, Arfgap2, Serinc5, Srsf3, Gpatch4, Rbmxl1,
Cort, Meis3, Hddc2, Mrpl24, Irf1, Luc7l2, Ccnq, Gng4, Ccdc91, Trpv1, Nek5, Lyrm1, Mir100hg, Mgmt, Adhfe1, Sema3e, Rab3b, Mcur1, Fau, Slc24a2, Rpl32, Tbc1d24, Rpl21, Rps9, Dnajc7,
Per2, Fblim1, Polr3a, Rps8, Dda1, Micall2, Spred3, Naa15, Khdrbs1, Necab2, Dnal4, Ttyh1, Sppl2b, Jkamp, Tsc1, Slc35b1, Eri2, Ptn, Rps7, Capza1, Fstl3, Isg20l2, Pole2, Slc35f6, Nf1,
Actg1, Mpi, Crhbp, Henmt1, Cdc26, Arhgdig, Blvra, Anxa7, Med29, Mtr, Katnb1, Dsel, Timm50, Farsb, Asph, Acox3, Srsf2, Sclt1, Fibp, Lrp6, Myl6b, Orc6, Vstm2l, Cnksr3, Slc35f1,
Lyplal1, Nup214, Cfap46, Rps21, Zdhhc11, Actr1b, Tm7sf2, Vezt, Cntnap4, Phactr4, Gpr3, Ankrd44, Slc25a26, Aass, Rpl22, Ap4b1, Bag1, Cdan1, Slc68a1, Eef1b2, Taf9b, Cxcl14, Rpl36a, Ddx25, Slc30a9,
Snx24, Ccdc50, Nectin2, Ssr1, Tfrc, Gsap, Neurod6, Parvb, Pgrmc1, Ulk3, Psmb7, Cdh12, Ptges2, Asah1, Psmd13, Braf, Psmc3, Vdac2, Srsf6, Ankrd54, Rnaseh1, Qprt, Sco1, Ccnc, Ap2m1,
Capn1, Arf5, Col18a1, Ptprs, Kyat3, Nudt14, Dynlt5, Rps4x, Rpl9, Commd7, Azi2, Mterf4, Fgf22, Myo5c, Cnr1, Catsper2, Col9a1, Tango6, Rnf212, Txnl4a, Pdhb, Laptm4b, Elk4, Chst12, Mlx,
Rbm4, Hapln1, Ppp1r2, Etfdh, Vbp1, Lamp5, Tvp23a, Polr2d, Grik1, Tmem41b, Inafm1, Dcakd, Snrpe, Mrs2, Stag3, Pdap1, Nav2, Rpl35a, Nrn1, Crabp1, Slc27a4, Lrrtm1, Svop, Krt17, Nans,
Slc29a4, Fam228b, Elovl6, Mrps23, Trim45, Chp1, Cyp4x1, Rcn2, Tmem191, Wsb1, Washc1, Nme1, Adgrv1, Scfd1, Necab3, Rpl38, Prkrip1, Sdc3, Cct4, Tm2d1, Fam204a, Ncam2, Fam174a, Myadm, Rpl15,
Ensa, Babam2, Idh2, Rpain, Pigs, Ralb, Miat, Prmt1, Zdhhc6, Ttr, Ces4a, Rpl37a, Dstn, Slc48a1, Poldip2, Mamstr, Zbtb25, Trmt11, Eml2, Hgsnat, Acot1, Xkr4, Crybb2, Npepl1, Psmb5,
Npm1, Gstm2, Efhd2, Atp7b, B3galt1, Rex1bd, Nmrk1, Stxbp3, Htr2c, Ndufs7, Fundc1, Cth, Fsip1, Aprt, Haghl, Map1lc3b, Fndc10l, Vps53, Sncg, Syt5, Tubgcp2, Hsd17b14, Ube3c, Smim7, Mapkapk5,
P4htm, Cog1, Rps24, Aldoc, Tkfc, Erlec1, Rgs11, Serhl, Olig1, Eef1a1, Rhpn1, Intu, Ergic3, Dhrs7b, Ube3a, Idh3g, Tnik, Sema4c, Gpc6, Khdc4, Acadsb, Nek10, Myo16, Tac1, Cpne2,
Negr1, Scyl3, Acsl6, Cpm, Rpl24, Gpatch8, Wdr13, Fbxo44, Ccnh, Rufy2, Ubxn8, Mtg2, Fahd2a, Mtmr1, Atp6v1e1, Eml4, Gmpr2, Mxra7, Vmp1, Guk1, Rnps1, Nadk2, Dcx, Adam15, Pfn2,
Jak3, Agbl3, Cul3, Luzp2, Pigx, Vrk3, Npy, Itfg1, Rps29, Lrsam1, Urm1, Ggt7, Sln, St3gal5, Mpped2, Iqsec3, Tmem208, Idnk, Mrpl2, Ptprz1, Naa10, Fbln7, Rps12, Hes1, Prdm1,
Syf2, Cdk9, Acads, Asic4, Mlh1, Ugp2, Xrra1, Tceal8, Kcnip1, Psmg1, Akip1, Ccni, Gpld1, Phykpl, Sec11c, Creb5, Sumf2, Tmem129, Atp9b, Qtrt1, Armcx3, Ldhb, Gpcpd1, Acbd4, Bloc1s2,
Tmem175, Nme4, Itgae, Taf10, Rpl27, Tmem141, Nptx2, Fggy, Dhrs11, Jakmip1, Pigg, Slitrk2, Psmc5, Stx3, Fkbp11, Mrnip, Fmnl2, Gfus, Prkd3, Sdhc, Mdh1, Ncald, B3gnt7, Rpl23, Tmem80,
Chid1, Cyb561a3, Ppcs, Snhg6, Zyx, Sst, Bbs1, Ppp1r14a, Brd3os, Lhx6, Cfap263, Ndufv1, Clk4, Strada, Clec11a, Apex1, Mdh1b, Prmt2, Pcdhgb6, Ptk2, Itga1, Gss, Stx16, Col16a1, Rps6kb2,
Dennd6b, Nat9, Fam149a, Rps14, Gtf2h2, Rpl36al, Sox2, Cope, Extl1, Upf3b, Diablo, Rnf168, Polr2c, Fis1, Slc7a6, Grik2, Slc35a1, Nrip3, Cbr4, Tusc2, Prr13, Rasa4, Rbm28, Crh, Dgcr6,
Trappc2l, Nipsnap1, Ranbp1, Lrrc28, Nit2, Dnmt3a, Nmu, Impdh2, Fabp6, Tdrd3, Ndufs4, Gpx4, Junb, Zswim7, Rpl26, Tph1, Nr2c1, Neil2, Cirbp, Atr, Dnajc19, Mtpap, Pts, Lsp1, Cmas,
Pid1, Higd1a, Fam3c, Nenf, Fam162a, Mdm4, Ppp2r5c, Atad3a, Yif1a, Sox11, Ap2a1, Ankrd9, Cacnb4, Gbp2b, Lrpprc, Tcta, Cyb5r1, Ppie, Gripap1, Cox18, Rer1, Etfb, Erbb4, Ppp1r9a, Dhdds,
Slc39a10, Bckdk, Atf6b, Spata7, Sema5b, Gcdh, Psmb4, Emc4, St6gal1, Kazn, Gfm1, Apoo, Bex1, Anks3, Fam131a, Tpm4, Tsnax, Cadm4, Xtbd1, Rps27a, Nipsnap3b, Rpl34, Ctsz, Nasp, Akr1a1,
Cc2d1a, Nipsnap2, Tmem59l, Itpa, Tmed4, Wif1, Maged1, Mecr, Iqck, Dmac1, Tmem18, Cry2, Emg1, Ifi27l2b, Nfx1, Pspc1, Mest, Coro1a, Fbxl18, Itm2c, Cacng8, Ttc21a, Hsd17b12, Dgkh, Ndufs3,
Cfap221, Lrp1b, Dpf3, Cygb, Gad1, Anp32e, Gabrg3, Pycr2, Atg14, Cops4, Sulf2, U2af1l4, Trib2, Rpl35rt, Hras, Agbl4, Sphkap, Phc3, Spock3, Tuba1a, Scg2, Klf8, Cgref1, Dync2li1, Galnt11,
Tmub2, Ndn, Tbp, Rnd3, Rps6, Arl16, Kcnf1, Scoc, Use1, Add2, Mtx2, Naa40, Ubxn6, Map3k13, Card19, Nit1, Lamb1, Mast3, Eif2a, Dcaf8, Atp13a2, Slc25a45, Rps15a, Vdac1, Psenen,
Epm2a, Spg7, Ddx52, Glt1d1, Polr3gl, Pias2, Srsf5, Arl1, Pacrg, Rbm4b, Slit2, Nap1l5, Nhlrc3, Chpf, Myef2l, Rab3a, Megf11, Rhno1, Ubac2, Carf, Coq3, Fgf12, Carns1, Klhdc4, Rpl6,
Aldh7a1, Oxct1, Nsun2, Mthfd1l, Mansc1, Acp2, Pak1ip1, Selenoh, Noxa1, Hmgn1, Kif5a, Elp6, Rap1gap, Sfmbt2, Rasl10a, Man1b1, Lrrc73, Chfr, Lclat1, Prkag1, Thnsl2, Rpl27a, Ankrd28, Alg5, Uros,
Mas1, Gpr82, Spring1, Eif4a1, Capn2, Rac3, Polm, Nxph1, Pou5f2, Stmn3, Vip, Mrps25, Spcs1, Pthlh, Tuba1b, Cabcoco1, Arl4d, Cbarp, Ccnl2, Rabepk, Fbxo36, Parl, Slc25a5, Slc25a3, Idi1-ps1,
Inpp5b, Abhd11, Pnoc, Smyd2, Rab6a, Pigq, Ttc39c, Dnph1, Lias, Lmbrd1, Rpl7a, Pfdn4, Spata20, Eif3d, Nmral1, Cox20, Washc5, Klhl35, Tasp1, Rpl13a, Slc41a2, Atp1a3, Rdh13, Rpl12, Churc1,
Ap5s1, Ormdl1, B9d1, Rpl3, Zcchc17, Smu1, Tubb2b, Psma4, Rps23, Col9a2, Prmt8, Lsm4, Cyb561d2, Syce1l, Kras, Ppp1r1a, Lins1, Ssr3, Efr3b, Tubb2a, Nol6, Asphd1, Coq10a, Ctnna2, Timm8b,
Ascc2, Ranbp17, Guf1, Galt, Ccdc136, Ssbp4, Rps6kl1, Nudt18, Ppm1f, Calm3, Mtfmt, Dtd1, Calm2, Chchd7, Fdps, Zcchc12, Tpcn2, Syp, Plk3, Pex16, Lamtor2, Dock6, Anapc13, Rsph1, Tmx4,
Mkks, Psma5, Psme4, Kcnq1ot1, Caly, Ssbp2, Itgax, Dnajc5g, Ptgds, Trappc6a, Wdr46, Hax1, Trappc4, Actr10, Syt12, Arl4c, Esrrg, Arv1, Etv5, Endov, Unc45a, Arx, Setbp1, Sdk2, Fbxo4,
Rmnd5b, Dph6, Thap7, Pde6b, Vps25, Gstt2, Ankrd13d, Calr, Gadd45a, Rnf170, Hmgn2, Psmg3, Coro6, Pfdn5, Golga2, Creg1, Fam3a, Yipf4, Ppp1cb, Uchl3, Ttc8, Rps25, Ppip5k2, Dctn6, Timm13,
Rpl14, Rab3ip, Suox, Apbb2, Ndufa5, Eif2b3, Fn1, Ece2, Patj, Fam98c, Prmt6, Clec2l, Pcbd2, Ppp2r2b, Pomgnt1, Aldoa, Mydgf, Gstk1, Mrps11, Gabpb1, Tcim, Ccz1, Csad, Fjx1, Dgcr8,
Smg1, Gpx3, Sem1, Cd47, Tmem91, Rab26, Socs2, Nae1, Gprasp1, Nrsn2, Dync1i1, Ark2c, Pgk1, Slc30a7, Arhgef26, Ddt, Ets1, Zkscan1, Plekhj1, Rnf181, Pnn, Igf1, Vash1, C3, Sgpl1,
Psmf1, Noc2l, Lnp1, Ephx2, Ppp1r3e, Ltbp4, Prkd1, Meg3, Cic, Smim12, Dpm2, Uqcrb, Eif3k, Atp6v0d1, Tomm7, Bdh1, Tubb4b, Map1lc3a, Tubgcp5, Pcp4l1, Naxe, Pabpn1, Slc6a1, Nek9, Cep89,
Ndufs6, Nol10, Wdr37, Vma22, Cplx1, Tmem14c, Cdc42, Npas1, Map1b, Col23a1, Reln, Tmem222, Sdhaf4, Spata2l, Nucks1, Dnajc10, Tfpt, Npm2, Metrn, Slx4ip, Fxyd6, Trbc1, Kctd10, Slc33a2, Plpbp,
Pigl, Fndc4, Flna, Nkain2, Steap4, Gabbr1, Synpr, Cobll1, Mrto4, Snrpa1, Nfu1, Cdh13, Rnaseh2b, Scly, Lcmt1, Tmem52b, Golim4, Npw, Dalrd3, Mus81, Midn, Slco2b1, Kiz, Ccdc57, Eif3c,
Arhgap4, Apbb3, Col5a3, Dusp4, Reck, Mtf2, Glod4, Fbxo9, Hagh, Eya3, Yeats4, Gart, Osbpl10, Lrtm1, Nfatc2ip, Mrpl55, Rnf141, Cspg5, Letmd1, Got1, Rpl31, Rtf1, Pmvk

Study: PMID:32070434
